Organism: Homo sapiens
Source: Enrichr library LINCS L1000 Chem Pert
Set type: genes differentially expressed after treatment with a drug or compound
Resource: https://clue.io/

Up-regulated or higher (85):
ETV2, HSD17B11, CTF1, CCKBR, BSPRY, AOX1, CD86, PHGDH, MAIP1, LHX1, NAXD, CCL8, YJU2, NR0B1, GTF2E2, POLE2, MELK, PMM2, UBE2L6, ERAP1, TGFB2, COIL, ADRA1A, NR0B2, AHNAK,
C11orf71, TLCD3A, CENPC, CCL17, CDH3, ITGA4, CIAPIN1, BNC2, PAGR1, PTK2B, EZH2, ACO2, CCL25, LST1, APOE, TJAP1, SYNGR3, SMNDC1, DSG2, BBS4, CDHR1, AURKB, OTULINL, NMT1, CNPPD1,
APEH, ABR, TAPBPL, DCUN1D4, CA4, MYG1, ELAC2, HBB, FN1, ERLIN1, LAP3, IL16, NREP, CBLL1, ITIH4, UTP25, CCND1, KDM4A, PAPPA2, MLN, ING1, DICER1, GNL3L, RFX5, ESR1,
HSP90B1, CBFA2T2, HDAC6, PRCP, CDC40, GNG5, KCNJ12, DLGAP4, GBE1, HAX1

Down-regulated or lower (96):
- ACOX1 (acyl-CoA oxidase 1)
- ADCY9 (adenylate cyclase 9)
- ADH5 (alcohol dehydrogenase 5 (class III), chi polypeptide)
- ADRA2A (adrenoceptor alpha 2A)
- AGK (acylglycerol kinase)
- AGPAT1 (1-acylglycerol-3-phosphate O-acyltransferase 1)
- AJAP1 (adherens junctions associated protein 1)
- ALDH3B1 (aldehyde dehydrogenase 3 family member B1)
- ALDH7A1 (aldehyde dehydrogenase 7 family member A1)
- AMACR (alpha-methylacyl-CoA racemase)
- ANAPC5 (anaphase promoting complex subunit 5)
- APMAP (adipocyte plasma membrane associated protein)
- ARHGAP26 (Rho GTPase activating protein 26)
- ARHGEF17 (Rho guanine nucleotide exchange factor 17)
- ATF7IP (activating transcription factor 7 interacting protein)
- ATG12 (autophagy related 12)
- ATP2B1 (ATPase plasma membrane Ca2+ transporting 1)
- ATP2C1 (ATPase secretory pathway Ca2+ transporting 1)
- ATP6V0E1 (ATPase H+ transporting V0 subunit e1)
- ATP6V1C1 (ATPase H+ transporting V1 subunit C1)
- BAHCC1 (BAH domain and coiled-coil containing 1)
- BHLHE40 (basic helix-loop-helix family member e40)
- BHMT2 (betaine--homocysteine S-methyltransferase 2)
- BIRC3 (baculoviral IAP repeat containing 3)
- CACNB1 (calcium voltage-gated channel auxiliary subunit beta 1)
- CALM1 (calmodulin 1)
- CANX (calnexin)
- CAPG (capping actin protein, gelsolin like)
- CARMIL1 (capping protein regulator and myosin 1 linker 1)
- CCDC33 (coiled-coil domain containing 33)
- CCDC40 (coiled-coil domain 40 molecular ruler complex subunit)
- CD3E (CD3 epsilon subunit of T-cell receptor complex)
- CD63 (CD63 molecule)
- CDC14B (cell division cycle 14B)
- CDK16 (cyclin dependent kinase 16)
- CDKN2D (cyclin dependent kinase inhibitor 2D)
- CLCA2 (chloride channel accessory 2)
- CLXN (calaxin)
- CMAS (cytidine monophosphate N-acetylneuraminic acid synthetase)
- COCH (cochlin)
- COPB2 (coat protein complex I subunit beta 2)
- COPS7B (COP9 signalosome subunit 7B)
- COPS8 (COP9 signalosome subunit 8)
- CPSF1 (cleavage and polyadenylation specific factor 1)
- CYP51A1 (cytochrome P450 family 51 subfamily A member 1)
- DDX19A (DEAD-box helicase 19A)
- DEFB1 (defensin beta 1)
- DHRS2 (dehydrogenase/reductase 2)
- DNAJC2 (DnaJ heat shock protein family (Hsp40) member C2)
- DPM3 (dolichyl-phosphate mannosyltransferase subunit 3, regulatory)
- DRD1 (dopamine receptor D1)
- DYRK1B (dual specificity tyrosine phosphorylation regulated kinase 1B)
- ENDOU (endonuclease, poly(U) specific)
- ENPP1 (ectonucleotide pyrophosphatase/phosphodiesterase 1)
- EPHA7 (EPH receptor A7)
- ERC2-IT1 (ERC2 intronic transcript 1)
- EYA2 (EYA transcriptional coactivator and phosphatase 2)
- FAM120A (family with sequence similarity 120 member A)
- FAM162A (family with sequence similarity 162 member A)
- FERMT2 (FERM domain containing kindlin 2)
- FXYD6 (FXYD domain containing ion transport regulator 6)
- GFI1B (growth factor independent 1B transcriptional repressor)
- GUF1 (GTP binding elongation factor GUF1)
- H2BC8 (H2B clustered histone 8)
- HFE (homeostatic iron regulator)
- HLA-DRA (major histocompatibility complex, class II, DR alpha)
- HOXA6 (homeobox A6)
- HPCAL4 (hippocalcin like 4)
- HSPG2 (heparan sulfate proteoglycan 2)
- IGFBP1 (insulin like growth factor binding protein 1)
- JADE2 (jade family PHD finger 2)
- KCNJ16 (potassium inwardly rectifying channel subfamily J member 16)
- KIAA0509
- KLK13 (kallikrein related peptidase 13)
- LAMP1 (lysosome associated membrane protein 1)
- LGI1 (leucine rich glioma inactivated 1)
- NALF2 (NALCN channel auxiliary factor 2)
- NPAT (nuclear protein, coactivator of histone transcription)
- NPRL2 (NPR2 like, GATOR1 complex subunit)
- NR3C1 (nuclear receptor subfamily 3 group C member 1)
- NRSN2 (neurensin 2)
- NRTN (neurturin)
- PLK1 (polo like kinase 1)
- PRAMEF11 (PRAME family member 11)
- PRAMEF12 (PRAME family member 12)
- PRB1 (proline rich protein BstNI subfamily 1)
- PROM1 (prominin 1)
- RAB11FIP2 (RAB11 family interacting protein 2)
- RTN2 (reticulon 2)
- SKP1 (S-phase kinase associated protein 1)
- STAT5B (signal transducer and activator of transcription 5B)
- TACC2 (transforming acidic coiled-coil containing protein 2)
- TP53BP1 (tumor protein p53 binding protein 1)
- ZSCAN12 (zinc finger and SCAN domain containing 12)
- ZSCAN2 (zinc finger and SCAN domain containing 2)
- ZYX (zyxin)

Gene set: CPC013 A375 6H-prestw-550-10.0
